Set: CPC014 A375 6H-s1118-10.0
Species: Homo sapiens
Database: Enrichr library LINCS L1000 Chem Pert
Set type: genes differentially expressed after treatment with a drug or compound
Resource: https://clue.io/

Up-regulated or higher (78):
- GREM2 (gremlin 2, DAN family BMP antagonist)
- KNG1 (kininogen 1)
- C2CD5 (C2 calcium dependent domain containing 5)
- NPRL3 (NPR3 like, GATOR1 complex subunit)
- RIMS2 (regulating synaptic membrane exocytosis 2)
- CDKN2D (cyclin dependent kinase inhibitor 2D)
- ANAPC5 (anaphase promoting complex subunit 5)
- GAPDH (glyceraldehyde-3-phosphate dehydrogenase)
- CYP3A43 (cytochrome P450 family 3 subfamily A member 43)
- AKT1 (AKT serine/threonine kinase 1)
- MAMLD1 (mastermind like domain containing 1)
- ATXN2L (ataxin 2 like)
- KCNJ12 (potassium inwardly rectifying channel subfamily J member 12)
- ERG (ETS transcription factor ERG)
- HDAC6 (histone deacetylase 6)
- CTBP2 (C-terminal binding protein 2)
- ADH5 (alcohol dehydrogenase 5 (class III), chi polypeptide)
- CA4 (carbonic anhydrase 4)
- ABCF2 (ATP binding cassette subfamily F member 2)
- MOG (myelin oligodendrocyte glycoprotein)
- CFI (complement factor I)
- KLK3 (kallikrein related peptidase 3)
- KCNJ5 (potassium inwardly rectifying channel subfamily J member 5)
- SLC1A4 (solute carrier family 1 member 4)
- IMPG1 (interphotoreceptor matrix proteoglycan 1)
- ASB6 (ankyrin repeat and SOCS box containing 6)
- MNAT1 (MNAT1 component of CDK activating kinase)
- TAF4B (TATA-box binding protein associated factor 4b)
- HLF (HLF transcription factor, PAR bZIP family member)
- PAX4 (paired box 4)
- C5 (complement C5)
- KCND3 (potassium voltage-gated channel subfamily D member 3)
- GFAP (glial fibrillary acidic protein)
- ATP2B1 (ATPase plasma membrane Ca2+ transporting 1)
- FBXL12 (F-box and leucine rich repeat protein 12)
- LDB3 (LIM domain binding 3)
- RHOV (ras homolog family member V)
- GABBR2 (gamma-aminobutyric acid type B receptor subunit 2)
- PRCP (prolylcarboxypeptidase)
- UBE2C (ubiquitin conjugating enzyme E2 C)
- NQO2 (N-ribosyldihydronicotinamide:quinone dehydrogenase 2)
- PODNL1 (podocan like 1)
- TOR1AIP1 (torsin 1A interacting protein 1)
- CCND2 (cyclin D2)
- COA1 (cytochrome c oxidase assembly factor 1)
- ATAD2 (ATPase family AAA domain containing 2)
- DYNC2LI1 (dynein cytoplasmic 2 light intermediate chain 1)
- PSEN1 (presenilin 1)
- PHKB (phosphorylase kinase regulatory subunit beta)
- GYS1 (glycogen synthase 1)
- NR4A3 (nuclear receptor subfamily 4 group A member 3)
- PPP1R14B (protein phosphatase 1 regulatory inhibitor subunit 14B)
- CDH3 (cadherin 3)
- ODAD2 (outer dynein arm docking complex subunit 2)
- OPLAH (5-oxoprolinase, ATP-hydrolysing)
- DDX60 (DExD/H-box helicase 60)
- ATP2B2 (ATPase plasma membrane Ca2+ transporting 2)
- UBQLN2 (ubiquilin 2)
- SMNDC1 (survival motor neuron domain containing 1)
- CCL25 (C-C motif chemokine ligand 25)
- LRRC15 (leucine rich repeat containing 15)
- NOSIP (nitric oxide synthase interacting protein)
- NPHP4 (nephrocystin 4)
- CCDC59 (coiled-coil domain containing 59)
- FZD1 (frizzled class receptor 1)
- TCF12 (transcription factor 12)
- COL8A2 (collagen type VIII alpha 2 chain)
- DMP1 (dentin matrix acidic phosphoprotein 1)
- CTF1 (cardiotrophin 1)
- ADCY2 (adenylate cyclase 2)
- ASRGL1 (asparaginase and isoaspartyl peptidase 1)
- CDKN1A (cyclin dependent kinase inhibitor 1A)
- KRT5 (keratin 5)
- PGGT1B (protein geranylgeranyltransferase type I subunit beta)
- DPT (dermatopontin)
- NRTN (neurturin)
- C11orf71 (chromosome 11 open reading frame 71)
- CADM4 (cell adhesion molecule 4)

Down-regulated or lower (47):
- AAK1 (AP2 associated kinase 1)
- ACRV1 (acrosomal vesicle protein 1)
- ACSL1 (acyl-CoA synthetase long chain family member 1)
- ACTL7A (actin like 7A)
- ADAMTS8 (ADAM metallopeptidase with thrombospondin type 1 motif 8)
- ALDH18A1 (aldehyde dehydrogenase 18 family member A1)
- ALDH6A1 (aldehyde dehydrogenase 6 family member A1)
- ARHGAP15 (Rho GTPase activating protein 15)
- ATP2C2 (ATPase secretory pathway Ca2+ transporting 2)
- ATP8B4 (ATPase phospholipid transporting 8B4 (putative))
- BICD2 (BICD cargo adaptor 2)
- BRD4 (bromodomain containing 4)
- BRD7 (bromodomain containing 7)
- CADM4 (cell adhesion molecule 4)
- CALCRL (calcitonin receptor like receptor)
- CALM1 (calmodulin 1)
- CCL11 (C-C motif chemokine ligand 11)
- CHD3 (chromodomain helicase DNA binding protein 3)
- CHL1 (cell adhesion molecule L1 like)
- CLEC16A (C-type lectin domain containing 16A)
- COL18A1 (collagen type XVIII alpha 1 chain)
- CREBL2 (cAMP responsive element binding protein like 2)
- CYP2E1 (cytochrome P450 family 2 subfamily E member 1)
- DKC1 (dyskerin pseudouridine synthase 1)
- DNAJC1 (DnaJ heat shock protein family (Hsp40) member C1)
- DSG2 (desmoglein 2)
- EBLN2 (endogenous Bornavirus like nucleoprotein 2)
- EHD1 (EH domain containing 1)
- EIF1AX (eukaryotic translation initiation factor 1A X-linked)
- GOLGB1 (golgin B1)
- HNRNPH2 (heterogeneous nuclear ribonucleoprotein H2)
- HSPH1 (heat shock protein family H (Hsp110) member 1)
- LHX1 (LIM homeobox 1)
- MBD3 (methyl-CpG binding domain protein 3)
- MELK (maternal embryonic leucine zipper kinase)
- METRN (meteorin, glial cell differentiation regulator)
- MTCL1 (microtubule crosslinking factor 1)
- NTRK2 (neurotrophic receptor tyrosine kinase 2)
- PCM1 (pericentriolar material 1)
- PHGDH (phosphoglycerate dehydrogenase)
- PMAIP1 (phorbol-12-myristate-13-acetate-induced protein 1)
- PSMD2 (proteasome 26S subunit ubiquitin receptor, non-ATPase 2)
- RNMT (RNA guanine-7 methyltransferase)
- RUSF1 (RUS family member 1)
- TIMCC (TIM double twin CX3C motif chaperone)
- TMEM109 (transmembrane protein 109)
- UBR5 (ubiquitin protein ligase E3 component n-recognin 5)
